IQ 1_SNU-1
Homo sapiens, Harmonizome dataset Tahoe Therapeutics Tahoe 100M Perturbation Atlas

IQ 1 perturbation in SNU-1 cell line (Tahoe Therapeutics)

Set type: drug perturbation
Association: gene-drug perturbation associations by differential expression of gene following drug perturbation
Measurement: gene expression by RNA-seq

Increased expression (100):
TMSB4X PDE4D NFAT5 EGFR EZR EEF2 GAPDH PKM TACC2 ANXA1 DUSP4 MYO5C PDGFC SRRM2 FOXP1 ENO2 RPL3 PTMA FER1L6 NCEH1 PPP1R15A SPRY2 PLEKHA4 INTS6 SOX6
RPL7A MICAL2 B3GALT1 EEF1G TM4SF1 VCL LOXL3 ACTG1 IFI16 FBLN2 GBE1 ARHGAP25 ADAM10 UNC13A POTEF ZNF608 DSCAM MLIP SPATS2L GSE1 SGMS2 SPTAN1 ALDH1A2 KPNA4 HSPA8
SHC1 ARL4C MYOF HSP90AA1 ZMIZ1 SMAD3 GLI3 PRPF38B TGFBR3 CSF1 SOX9 GLI2 HNRNPA1 RSF1 UHMK1 TRIOBP ARID1A HUWE1 KMT2D USP47 AMOTL2 RRM2 ARHGEF11 ARID5B TEAD1
ANKRD36B PLXNA1 ZEB1 LARGE1 AEBP2 LMCD1 FAT1 CITED2 CYB5B SMAD6 CDK5RAP2 SLC9D1 SUPT6H FLNB XKR6 PRELID2 RFX3 MAP3K14 RBM5 YAP1 SON TRIM24 GCNT1 BRD2 SPRED1

Decreased expression (100):
HSPA5, SCD, HSP90B1, ERO1A, PABPC1, IGF2, MTHFD1L, S100A6, INPP4B, RBM39, ARID4B, SSBP2, EVI5, CPED1, TPT1, HSP90AB1, FTL, ZNF292, NAP1L1, RPS6, FNDC3B, B2M, RPLP0, RPS27A, CALM2,
NAMPT, PNISR, RPL28, WSB1, HSPD1, GOLGA4, EIF1, TXNRD1, RPL35A, EFNA5, ZBTB20, CANX, RSL1D1, RPLP1, COG5, CAMKMT, IMMP2L, ARL6IP1, RPS29, RPS16, KPNB1, MDM2, PDE10A, NF1, PGK1,
RBMS2, CDC42BPA, RPS19, VIM, MSI2, RPS11, RPS24, CD55, MATR3, SREBF2, USP3, TNFRSF11B, RBPJ, SBF2, ENOX1, ADNP, LMAN1, RPS23, NUCKS1, NFIA, BIRC6, ARID2, KDM3A, PDIA6, RPS5,
XPO1, S100A4, ADAM9, RPS25, VGLL4, PHIP, MARCHF7, ANKRD10, MAP4, RPL34, RHOA, CSDE1, AP3B1, CTNNB1, KHDRBS1, GARS1, RNF145, USP9X, RPS2, P4HB, UBR5, NCKAP1, PTK2, RPL27A, MARCHF6
